Deguelin
Homo sapiens, Enrichr library LINCS L1000 Chem Pert Consensus Sigs

Set type: genes differentially expressed after treatment with a drug or compound
Resource: https://maayanlab.cloud/sigcom-lincs/#/Download

Up-regulated or higher (246):
ABCC3 ACOT9 ADIRF ADORA2B AKAP12 AKR1B10 ALAS2 ALDH1A3 ALDOB ANPEP ANXA10 ANXA3 AOC1 AREG ARL14 ARL2 ARPC1A ASL ASNS ASS1 ATF3 AXL BCL2L1 BLVRB C1GALT1
CA12 CA2 CALB1 CAMK2N1 CAPG CAV1 CAV2 CBS CCNB1IP1 CCND1 CD151 CD55 CD9 CDA CDC20 CEACAM5 CEACAM6 CEBPG CES2 CHAC1 CIB1 CLCA4 CLDN4 CLTB CNPY3
CRYAB CST6 CXCL12 CXCL2 CXCL3 CXCL8 CYP3A5 DCT DDIT4 DDX50 DHRS3 DHRS9 DLK1 DMAC2L DRAP1 DUOX2 DUSP1 DUSP5 ECI2 EGFR EIF4EBP1 EIF5A EIF6 ELF3 EMP1
EPB41L4B EPHA2 ERCC1 EREG ETHE1 EXT1 F12 F2RL1 FABP1 FABP4 FAR2 FBP1 FEZ1 FIS1 FLNB FOSL1 FOXG1 FST FSTL1 FXYD3 FXYD5 FXYD6 G0S2 GPRC5A GPX1
GPX2 GSTO1 GUK1 HAPLN1 HAS2 HBB HBD HDDC2 HILPDA HMGA1 ICAM2 ID1 IFI35 IGFBP1 IGFBP2 IGFBP3 IGFBP4 IGFBP5 IGFBP6 IL10RB IL11RA IL33R INHBA INPP4B JPT1
JUN KLF4 KLF6 KRT19 KRT7 KYAT3 LAMA3 LGALS4 LIF LPAR1 LRRC17 LSM2 LSP1 LTBP3 MAL MALL MAN1C1 MAPK13 MAT2A MBOAT2 MCTS1 MDK MET MGLL MRPS12
MTMR11 MX1 MYC MYO1D NEBL NET1 NETO2 NMU NT5E ODC1 P3H2 PCK1 PCK2 PDGFA PGLS PHGDH PHLDA1 PHLDA2 PIM1 PLA2G2A PLAAT3 PLAC8 PLAU PLAUR PLBD1
PLEK2 PLIN2 PLP2 PMM2 POLD4 POLR2I POPDC3 PPARG PPBP PPDPF PPP1R14B PPP1R3C PRSS3 PSAT1 PTK6 PTPRO PTX3 PUF60 PYCR1 PYGB RANBP1 RAP1GDS1 RASA1 RGS10 RHOC
RHOD RMDN1 RPL10 RPL36 RPS5 RRAS S100P SCEL SDC1 SDC4 SELENBP1 SELENOW SERPINB1 SERPINB2 SERPINB6 SERPINE1 SERPINE2 SH3TC1 SHB SHMT2 SLC39A4 SLC3A1 SLCO1B3 SMAD3 SMAGP
SMS SRPX2 STN1 TBCB TFF1 TNFRSF12A TP53I3 TRAF1 TRAF4 TSPAN4 TSPO TUBB2A TYRP1 UPP1 UXT VAMP8 VCAM1 VEGFC VPS28 WDR13 ZSCAN18

Down-regulated or lower (248):
A2M ABCB6 ABHD4 ABHD6 ACBD3 ACSL3 ACTA2 ADAM22 AHR ALDH1A1 ANKRD10 ARHGEF3 ASAH1 ASPN ASRGL1 ATAD2 ATF5 ATP2A2 ATP2B2 BRD2 BRD8 BTBD3 C1S C3 CADM1
CALD1 CCDC92 CCL19 CD46 CEBPD CEP350 CES1 CFB CGA CHD4 CHI3L1 CLEC2B CLINT1 CLU CMTM6 COL15A1 CP CPE CRELD2 CXADR CXCL13 CXCL9 CXCR4 DBI DIO2
DLG5 DMD DRC9 DYNC1LI1 E2F2 EDNRA EFR3A EHD3 ELOVL5 EPHX1 ESR1 FAM13B FAM53C FAM8A1 FASTKD5 FGG FOXO4 GLA GLRX GLUL GOLGA8A GOLGA8H GOLPH3 GPNMB GZMA
HECA HERPUD1 HIPK1 HLA-DQA1 HMGN3 HSF2 HSP90B1 HSPA1A HSPA5 HSPB8 HYOU1 IDH1 IDI1 IFNGR1 IGF1 IGHMBP2 INSIG1 INSR IP6K2 IRAK3 IRS1 IRS2 ISCA1 ITGAV ITM2A
ITPR1 KBTBD2 KCNAB1 KCND3 KCNK1 KCTD12 KHDC4 KMT5B KRT17 LDLRAD4 LEF1 LIMS1 LPIN1 LRIG1 LSM5 LTF LZTFL1 MAFB MAP2K6 MAP4K3 MAP7 MARK1 MBD2 MEIS1 MEX3C
MLEC MMP7 MMP9 MOAP1 MPPED2 MSX1 MTUS1 NCK1 NEFH NEU1 NFE2L2 NME5 NPC1 NPTN NR1D2 NR3C1 NSDHL OLFM1 OPN3 OXR1 P2RY14 PCMTD2 PCSK1 PDE4D PDE8B
PDGFRL PDIA6 PDLIM3 PDPK1 PERP PIGG PIKFYVE PLN PLXNC1 PNRC1 PPM1D PPM1H PPP2R2B PRKAR1A PTCH1 PTGS2 QPCT RAP2A RAPGEF2 RARRES1 RCN2 REEP1 RFC5 RGS5 RNF167
RNF4 RNF6 RNMT ROBO1 RSRP1 S100A8 SARAF SAXO6 SCD SCGB1D2 SCGB2A1 SCGB2A2 SCPEP1 SERINC1 SERINC5 SERPINA1 SERPINF1 SFRP1 SFRP4 SFTPA2 SGK1 SLC25A14 SLC26A2 SLC30A1 SLC46A3
SLC47A1 SLC9A6 SMARCA1 SNAP25 SNRK SNX1 SORBS1 SORBS2 SPARCL1 SPINK2 SPON1 SPRED2 SPRY1 SPTSSA SQLE ST6GAL1 SUV39H1 SYNE1 TBC1D4 TBX3 TCIM TENT5A TIPARP TKTL1 TMEM41B
TMEM45A TMEM70 TMT1A TMX4 TOPORS TRPS1 TSPAN13 TXLNA UNC119B USP7 VAMP1 VLDLR VTCN1 YTHDF1 YTHDF3 ZBTB38 ZC3H11A ZCCHC14 ZCCHC2 ZDHHC11 ZNF267 ZNF331 ZNF512B
